# Balicatib

Organism: Homo sapiens
Source: Harmonizome dataset DeepCoverMOA Drug Mechanisms of Action
Set type: drug perturbation
Association: gene-small molecule associations by differential expression of gene following small molecule perturbation
Measurement: protein expression by mass spectrometry

High expression (100):
FTH1, PLEKHH2, ZNF711, CTSV, ZFAND2A, FTL, PIP4P2, NDFIP2, CTSL, PUM1, UBE2G2, LIPA, TM7SF3, RNF149, MFGE8, USP53, KDM8, APOB, HAS3, CLCN5, CTSB, BACE2, VGF, ABCC9, SEZ6L2,
TMEM59, ARSK, GRTP1, MALSU1, ZNF205, EPDR1, FKBP1A, PROSER3, GALNS, MID1IP1, HPSE, SLC25A39, MT1F, BDNF, FOSL1, TCOF1, SLC12A5, PIGL, SCLT1, TTYH2, NDFIP1, ZNF587B, PLSCR1, AZGP1, STOM,
TTC39A, SLC15A4, RAB30, CD151, PDGFC, RNF19A, CCDC150, CDC25A, ADGRF1, AXIN1, GLT8D2, CPN1, SUMO1, TPM1, COX10, ZNF729, DMTN, PAFAH1B2, NBEAL1, PLD3, TRANK1, FITM2, LRP5, CLIC6, B3GNT3,
TET1, NFKBIL1, TLL2, FAM171B, TNFRSF21, CTSZ, LAPTM4A, PRRG1, NDUFAB1, ITM2C, VMP1, TRERF1, MYBL2, HEXIM2, CNTN1, ENO1, HFE, SOX7, ADCK1, OBSL1, FZD7, GINM1, CTSA, ASTE1, BRD7

Low expression (100):
- HBB (hemoglobin subunit beta)
- DCHS2 (dachsous cadherin-related 2)
- CPLANE1 (ciliogenesis and planar polarity effector complex subunit 1)
- SLC25A38 (solute carrier family 25 member 38)
- USP19 (ubiquitin specific peptidase 19)
- SFR1 (SWI5 dependent homologous recombination repair protein 1)
- ALPK3 (alpha kinase 3)
- DSTYK (dual serine/threonine and tyrosine protein kinase)
- KATNIP (katanin interacting protein)
- EWSR1 (EWS RNA binding protein 1)
- CCDC18 (coiled-coil domain containing 18)
- DNAJB9 (DnaJ heat shock protein family (Hsp40) member B9)
- SMIM26 (small integral membrane protein 26)
- ZC3H12C (zinc finger CCCH-type containing 12C)
- DUSP14 (dual specificity phosphatase 14)
- CCDC102A (coiled-coil domain containing 102A)
- TMEM263 (transmembrane protein 263)
- UVRAG (UV radiation resistance associated)
- ABCD1 (ATP binding cassette subfamily D member 1)
- RAD54L (RAD54 like)
- NR1D2 (nuclear receptor subfamily 1 group D member 2)
- AMOT (angiomotin)
- RAP1B (RAP1B, member of RAS oncogene family)
- ADCY10 (adenylate cyclase 10)
- KMT2B (lysine methyltransferase 2B)
- KLHL25 (kelch like family member 25)
- ZNF799 (zinc finger protein 799)
- M1AP (meiosis 1 associated protein)
- CCDC28A (coiled-coil domain containing 28A)
- HELB (DNA helicase B)
- KLF2 (KLF transcription factor 2)
- AXIN2 (axin 2)
- IGFBP5 (insulin like growth factor binding protein 5)
- ZER1 (zyg-11 related cell cycle regulator)
- UNKL (unk like zinc finger)
- KCTD20 (potassium channel tetramerization domain containing 20)
- TMEM94 (transmembrane protein 94)
- SGCB (sarcoglycan beta)
- SYNE1 (spectrin repeat containing nuclear envelope protein 1)
- RMND5A (required for meiotic nuclear division 5 homolog A)
- ATP8B2 (ATPase phospholipid transporting 8B2)
- HSP90AA4P (heat shock protein 90 alpha family class A member 4, pseudogene)
- STK36 (serine/threonine kinase 36)
- CELSR2 (cadherin EGF LAG seven-pass G-type receptor 2)
- FEM1C (fem-1 homolog C)
- PCDHGA10 (protocadherin gamma subfamily A, 10)
- DMAC2L (distal membrane arm assembly component 2 like)
- TOPORS (TOP1 binding arginine/serine rich protein, E3 ubiquitin ligase)
- ABCA7 (ATP binding cassette subfamily A member 7)
- MYH7 (myosin heavy chain 7)
- TMEM68 (transmembrane protein 68)
- USF1 (upstream transcription factor 1)
- MAGEB1 (MAGE family member B1)
- NR4A2 (nuclear receptor subfamily 4 group A member 2)
- TIMM10 (translocase of inner mitochondrial membrane 10)
- CDKN1B (cyclin dependent kinase inhibitor 1B)
- DFFB (DNA fragmentation factor subunit beta)
- SYDE1 (synapse defective Rho GTPase activating protein 1)
- GRAMD2B (GRAM domain containing 2B)
- MID2 (midline 2)
- RPS28 (ribosomal protein S28)
- F13A1 (coagulation factor XIII A chain)
- ROBO3 (roundabout guidance receptor 3)
- LCP1 (lymphocyte cytosolic protein 1)
- NLGN2 (neuroligin 2)
- GATA2 (GATA binding protein 2)
- SUPT3H (SPT3 homolog, SAGA and STAGA complex component)
- LEPROTL1 (leptin receptor overlapping transcript like 1)
- RUNX2 (RUNX family transcription factor 2)
- TRAF3IP2 (TRAF3 interacting protein 2)
- TMEM67 (transmembrane protein 67)
- ATP8B1 (ATPase phospholipid transporting 8B1)
- LMO4 (LIM domain only 4)
- HMGN4 (high mobility group nucleosomal binding domain 4)
- ZFYVE28 (zinc finger FYVE-type containing 28)
- PWWP3A (PWWP domain containing 3A, DNA repair factor)
- BOLA1 (bolA family member 1)
- PPM1L (protein phosphatase, Mg2+/Mn2+ dependent 1L)
- NOP16 (NOP16 nucleolar protein)
- HYCC1 (hyccin PI4KA lipid kinase complex subunit 1)
- DYM (dymeclin)
- HMCN1 (hemicentin 1)
- LZTS1 (leucine zipper tumor suppressor 1)
- SELENBP1 (selenium binding protein 1)
- H1-0 (H1.0 linker histone)
- HBA1 (hemoglobin subunit alpha 1)
- LPIN3 (lipin 3)
- ADAP2 (ArfGAP with dual PH domains 2)
- FSD1L (fibronectin type III and SPRY domain containing 1 like)
- TAF1D (TATA-box binding protein associated factor, RNA polymerase I subunit D)
- GPATCH4 (G-patch domain containing 4 (gene/pseudogene))
- ROGDI (rogdi atypical leucine zipper)
- ACVR2A (activin A receptor type 2A)
- MR1 (major histocompatibility complex, class I-related)
- FBXL4 (F-box and leucine rich repeat protein 4)
- FOXM1 (forkhead box M1)
- PVR (PVR cell adhesion molecule)
- SLC2A3 (solute carrier family 2 member 3)
- TMEM64 (transmembrane protein 64)
- CUL9 (cullin 9)

Link: https://pubchem.ncbi.nlm.nih.gov/compound/10201696
